FOXP3
Homo sapiens, Harmonizome dataset LINCS L1000 CMAP CRISPR Knockout Consensus Signatures

forkhead box P3. The protein encoded by this gene is a member of the forkhead/winged-helix family of transcriptional regulators. Defects in this gene are the cause of immunodeficiency polyendocrinopathy, enteropathy, X-linked syndrome (IPEX), also known as X-linked autoimmunity-immunodeficiency syndrome. Alternatively spliced transcript variants encoding different isoforms have been identified. [provided by RefSeq, Jul 2008] (NCBI Entrez Gene Database, 50943)

Link: https://ncbi.nlm.nih.gov/gene/50943
Set type: gene perturbation
Association: gene-gene associations by differential expression of gene A following perturbation of gene B
Measurement: gene expression by L1000 assay

Increased expression (250):
TXNDC9, WT1, DAPK1, ABCC4, XIC, LY96, CASP10, MNAT1, DIPK1A, ACP5, FOLR1, HOXD1, GTPBP8, TFPI2, LAMP3, DHCR24, IFIT1, ST6GALNAC5, CMAHP, CITED2, ENC1, GNAQ, CYP1B1, ADD3, NIBAN1,
NELL2, IFI44, BICC1, IFITM1, AKR1C3, CSGALNACT1, NHERF1, IARS2, PMP22, MARCKS, COL11A1, PMM2, TNFSF10, CDC42EP3, ISG15, ITGA4, BHLHE41, BCAT2, PBX3, CYP4B1, SELENBP1, PDGFRA, MSH2, CORO2A, KRCC1,
POSTN, JCHAIN, CYBRD1, PTPRK, CTNND1, LY6E, TNFRSF17, CTNNAL1, GLS, CTSS, TPBG, PTPRN2, TFAP2C, RGS4, FUT8, NDNF, FAM171A1, SNTB2, H2AC6, CCP110, SEMA3C, PLAAT4, FBP1, MTX2, TPD52L1,
WIPF1, BUB1, CA2, RSAD2, H2BC5, LAPTM4B, TSPYL5, LEPROT, MLLT3, PXDN, KRT7, PDP1, HMGN3, DPYD, TMEM223, INPP4A, WNT5B, C21orf91, CPB1, MCOLN1, SULF1, NUSAP1, CNTNAP2, HERC5, RECK,
GLT8D2, SMYD2, MYB, CDH11, ANKRD10, KRT19, INTS8, STAT1, EVI2A, DLGAP5, CYP2B6, NRGN, SMC1A, TNFAIP8, IL27RA, EML1, PAK1, LY75, PLK2, ATP6V1C1, POU2AF1, FZD6, ASS1, GSPT2, ANXA4,
H2AC25, P4HTM, CHST12, EIF5B, TSPAN1, CEP55, TMT1A, SLC38A6, PPP2R5E, HCP5, APOC1, ALOX5, SGK1, STARD7, SLC7A7, POLG2, DNAJA3, OSBPL10, NCOA2, MDFIC, TBC1D31, SNAPC1, MFAP5, HSPH1, HDGFL3,
RETREG1, CD58, SMARCA2, STS, HLA-DQA1, FCGR2B, PTGIS, C1GALT1C1, SEPTIN10, CAB39, CCR2, CSPP1, MZB1, PDE4A, ATP6V0E1, SP100, PFKM, UGP2, PPFIBP2, MBOAT7, CAMKK2, TIMM9, GFRA1, TGIF2, ZNF148,
CCNB2, PTN, TOX, TNFSF4, NQO1, ADGRL2, OAS1, RFX5, EXT1, WWC1, RAB14, RRS1, HCRTR1, SPIN1, ZWINT, ANPEP, PAPSS2, RGS1, PUDP, CEP15, BASP1, TPK1, RCBTB2, TNFAIP2, CDKN1C,
SLC35E2B, UNC50, MMD, P3H2, OAS2, PRKACB, ACYP1, ARMC1, IKBKE, REEP5, TUT7, FCRL2, ATXN10, STX2, CRABP1, HLA-DOB, FBXO21, CACNA2D2, PDE10A, NME5, NCOA3, SERHL2, MSLN, RIDA, OIP5,
SLFN12, SLC25A24, ZMIZ1, RAD51C, PTGER4, EFNB3, MX1, TM2D1, SPAG1, DDX60, RTP4, ATP6V1G1, NINJ2, CYTIP, BNC2, NPY1R, HDAC9, ATP10A, RTN3, ANXA3, GMPR2, PREPL, NEK2, NOTCH2, XAF1

Decreased expression (250):
HMGCS1, S100P, RPS4Y1, APOD, HOPX, S100A8, BLTP2, SPARCL1, LYZ, MSX1, AGR2, VDAC1, CLU, MCAM, G0S2, ENOPH1, VWF, RGCC, SERPINB5, TUBB2B, EIF1AY, ACSL1, ATG3, KDM5D, COL15A1,
TUBB2A, CST3, S100B, ALDH1A1, SORBS1, MAOB, TSC22D2, SERPINA1, AHNAK2, ATP1A2, ID4, SLC7A11, TFF1, S100A9, CNTN1, MT1X, PWP1, CD93, ELOVL2, AQP1, CST7, CRYBG1, FABP7, PROM1, PLVAP,
TYROBP, SPON2, IL1RN, AGT, COL5A2, RAB25, LORICRIN, PEG3, MEN1, SRC, CYP51A1, REG3A, DDX3Y, RNASE2, NRN1, PTK2, AZGP1, SCG5, ODAM, REG1B, ZIC1, MSMO1, INSM1, LMO2, GREB1,
HMG20B, NRCAM, CTSG, NSDHL, F13A1, CTSH, SALL1, DSG1, CALML5, CD99, HNRNPH1, TYRP1, RGS5, ARG1, ATP5ME, EGR3, DHRS2, DKK4, NAMPT, ID3, SRPX, LTF, RPS26, CD14, COL6A2,
SERPINB2, TAGLN2, CTNNA2, PTGDS, CXCL5, TKTL1, RCAN1, CD36, TCN1, SLC7A5, SCGB2A2, GPM6B, GNAS, CD320, F3, CXCL8, RNASET2, PTCH1, SORD, PRSS3, EMX2, SDC3, TIMP4, NSG1, BEX1,
TRIM9, CLPX, HEBP2, FASN, COL18A1, ACKR1, ZNF185, SERPING1, TCF4, UGT2B4, PITPNC1, DTNA, S100A2, COCH, CSTA, CYB5A, MME, COL3A1, GATM, KRT2, CCNI, CYTL1, KRT10, RPS25, INHBB,
PLP1, R3HDM4, MEOX2, INTS12, SPRR1B, COG2, NEBL, NXT2, MAP1LC3B, FCER1G, CLDN5, PMEL, CCL19, RAB11FIP2, SERPINA3, PALMD, SELE, HSD11B1, MAGT1, HSD17B7, FAM107A, JUND, SLC6A1, SGPL1, RAMP1,
CST6, BCL2A1, CRCT1, CDSN, CTNNB1, E2F2, KLK6, TNC, HAL, SNRPF, THBS4, MKNK2, CTBP1, ECM1, AKR1B10, APOB, HSPB8, SELENOP, PI3, ANGPT2, FABP5, NHS, ALDH3A1, MMP9, MTTP,
TFF3, BLNK, COX7A1, SRGN, FGF9, PEBP1, DLK1, EI24, ANP32E, ARPC3, REV3L, IL33, SLURP1, ETFB, REXO2, REG1A, DAAM1, FCGBP, BMERB1, AMBP, S100A7, PRUNE2, PERP, FOSL1, DES,
DCHS1, LAT2, MEX3C, SERPINF1, NAP1L1, ADIPOQ, PKP1, TNIP2, LCN2, STAB1, FASTKD5, NMB, GAL, HPS4, EDN3, AEBP1, NOL3, DHRS7, TM9SF3, TSPAN13, JARID2, MARCKSL1, RNPS1, SMTN, CDH1
